Organism: Homo sapiens
Source: Enrichr library HDSigDB Human 2021
Set type: gene signatures collected for Huntington's disease research
Resource: https://www.hdinhd.org/

Genes (353):
CDH13, EIF1, CAP2, HEXIM1, ERC2, RIMS1, PEDS1-UBE2V1, TMEM97, ANKRD13B, ARF5, AIMP2, DAGLA, NDFIP2, TUBA3C, HNRNPF, TNNC2, ARHGEF2, KIAA0586, SHROOM4, STEEP1, KIF21B, CCDC136, TARDBP, NCOR2, USO1,
DCTN2, ARHGAP12, RYR1, SNAP25, BTBD8, METTL27, CD300LD, HSP90B1, PPP2R5B, TCIRG1, ENTPD6, TMSB15A, CNBD2, TRAP1, VPS37C, DDTL, EGR1, COX17, TARS2, ENPP2, WSCD1, CAPZB, PNP, FABP5, RAB11A,
FEZ2, BRI3BP, CNKSR2, NCAM1, ACTC1, SIGLECL1, ZNF740, MACF1, MAP1A, TMEM41B, TRMT10A, PALM2AKAP2, DPAGT1, NAPSA, LIN54, CAPRIN1, PPP1R9B, VTI1A, PFDN2, NR2C2AP, SRSF3, RPA2, YWHAH, PDIA6, PRKDC,
CTCF, SIKE1, EPSTI1, NAT2, KCNIP4, PEDS1, RAB15, PDE1A, EIF4H, SLC4A10, SPTBN2, ATP6V1G2, SLC6A17, AHNAK2, HYPK, RPH3A, GNPTAB, KIAA1549L, SYT12, SPARC, PRDX4, TOM1L2, HAAO, KAT2B, VKORC1,
VAMP1, SMC5, PIN1, SLC25A30, ITPKA, MATN2, HNRNPA3, MAST4, RELCH, FAIM2, SIGLEC24P, EHD3, PDE4B, MAPRE2, ELMOD1, ELF3, CACNA1E, HIP1R, SYT7, MPP2, TPPP, PYGM, PLD3, FAM120A, NAT1,
FKBP3, MCCC1, CCDC177, HSPA1B, PGAP4, ARL15, ACTR3B, FBXW12, WASF3, KCNJ2, TSPAN2, CYRIA, CACTIN, SERINC1, NUCB1, EEF1D, UQCRC1, ATP2A2, CHD5, KCTD16, HSPA1A, SYNPO, RFX3, FNBP1, EVC,
KIF7, SMARCC2, MIEF1, RDH10, PPP3CA, NUMBL, TMEM65, COA6, ACTB, SYNGAP1, KMT5A, SLC38A3, NCOA3, DNAJA2, SHANK3, CIAPIN1, PITPNM2, MILR1, MAP2, GGNBP2, DTD1, DNAJC6, SGTA, CCPG1, EPHA3,
YTHDC1, DUSP3, LRPAP1, MPP3, CTNND2, COPS8, NAP1L4, SUMO2, DENND2B, MINK1, ATP2B1, C5AR1, CCDC80, TSR1, PDK2, MAP4, C2CD4C, FBLIM1, MAPRE3, PKP4, TIMMDC1, LASP1, PNN, SASS6, ERC1,
EFHD2, PPFIA4, ZBTB20, MT-ATP6, TNFAIP8, PHACTR1, CLIC6, SREBF2, PDSS2, KMT5B, MOCOS, MYL4, UNC93B1, SCAMP3, MON1B, DLGAP2, MSI2, CALB1, MYH6, CLU, TMPRSS13, SKA3, CCDC187, IQSEC2, MIER1,
FDPS, CSF1R, SLC6A1, STX1A, NOP16, TTC23, FAM161A, CAMK2A, DAG1, GABRA4, APOE, NDUFB8, SHROOM2, IMMT, PLPP1, TMPRSS11CP, NAPA, NT5DC3, CCDC9, IPCEF1, COX7A2P2, TMEM260, CFAP298, SEPTIN3, BAALC,
NEFM, SLC7A3, TRIP11, DDX17, COX7A2, SHANK1, CASC3, GPM6A, TUBB4A, SPEF2, CAMKK1, TUBA3D, SGTB, BDNF, GSE1, ITSN1, CD300LF, HSP90B2P, THRAP3, ATP2B2, ACTN4, AGA, SEC14L5, SPTBN1, UBN2,
TTC21B, KIAA1143, P3H1, MT-ND3, PKD1, DLG3, NAB2, CAMKK2, IFT22, GDE1, LAMP5, FXYD5, STOML2, HPCAL4, UBQLN2, DDT, YWHAG, NASP, MSMO1, BCL2L13, PIP4K2C, NME3, SYT2, GNAT3, CARS2,
STK36, COPE, RPN1, S100B, MLF2, TOM1, NME6, ARHGAP29, DDX27, SIGLEC1, STX16, PEA15, VTI1B, PRKCD, DMAC1, VAMP2, LINGO1, LOXL2, TCHP, ACY1, GTF2A1, HAUS6, C2CD5, SUMO3, TPD52,
MAP3K15, HNRNPDL, SRCIN1, CCDC170, COCH, RPS14, AKAP5, IMPA1, CRYAB, FABP5P3, CDC37, NFATC2IP, ZFP36, BMP1, MT-CO3, ATP11C, KIAA1217, ZEB1, TRPM2, ACTR5, NAB1, PPP1R9A, PSEN1, PCP4L1, DCTN1,
KAT2A, DOK2, BCAT1

Set: Down-regulated Soluble Proteins In Cerebral Cortex Of 12 Wk R6/2 Mice PXD004973
